CPC003 HA1E 24H-flurofamide-10.0
Homo sapiens, Enrichr library LINCS L1000 Chem Pert

Set type: genes differentially expressed after treatment with a drug or compound
Resource: https://clue.io/

Up-regulated or higher (193):
ACTL7A, ADRA1A, ALG12, AMD1, AOX1, APMAP, APOE, ARHGEF12, ARSD, ATP1B1, ATP8B2, ATXN10, BAG3, BICD2, CACYBP, CAD, CAST, CBLL1, CCND2, CDC14A, CDH3, CEP76, CPD, CPNE6, CPOX,
CXCR4, CXCR5, CYP2E1, DIPK2B, DNMT1, DOCK10, DPF2, DUSP6, ECPAS, EFCAB14, EHD2, EPHX2, ETF1, FBXO9, FERMT2, FOXM1, GABBR2, GCLC, GFUS, GGCX, GNA15, H2BC8, HDGFL3, HGD, HLA-DRA,
HMOX1, HSPG2, HUNK, HUS1, IDS, IER3, IFIT2, IFNAR1, IFT122, IFT81, IGHM, IGHMBP2, IL16, IL22RA1, IMPG1, INO80B, INTS9, IQSEC3, ITCH, ITGA2B, ITGB1BP1, ITGB4, ITGB5, ITPR1, KATNA1,
KCND3, KCNJ5, KCNK15, KCNMA1, KDM2A, KDM4A, KDM6A, KIAA0509, KIAA0513, KIAA0894, LAMP2, LGR4, LHX1, LIMCH1, LMO4, LMX1B, LOC100508797, MAPK14, MAPRE3, MARS1, MCTP1, MEAK7, MOG, MPP3, MPZL1,
MTMR4, MVB12B, NPAS2, NPHS1, NPM1, NPRL3, NPTN, NR4A2, NRIP3, NRP1, NRXN2, NTRK2, OASL, OGT, OR7E47P, OSBPL7, P2RY13, P2RY2, PATJ, PCBD1, PCNA, PDE4DIP, PHKA1, PKLR, PLCE1,
PLPBP, PLXNB2, POU4F2, PPFIBP2, PPIA, PPP3R1, PPP6R1, PRDX2, PRKCH, PRKG1, PRPF18, PRPF40A, PRR16, PSMD10, PTGDR, PTMA, PUM3, PYCR3, RBKS, RELB, RNF167, RPAIN, SFRP1, SIGLEC8, SMPD1,
SMYD3, SNX11, SOS2, SPICE1, SPIDR, ST8SIA3, SUB1, SYNRG, SYTL2, TAF6, TAFAZZIN, TAPBPL, TAX1BP1, TBC1D1, TBC1D15, TBX10, TCF12, TCP10L3, TCP11L1, TDRD3, TFB2M, TIMP3, TJAP1, TLE4, TM6SF1,
TM9SF1, TOMM34, TPD52L2, TPSB2, TRAM2, TXNRD1, UBR7, WASHC3, WDR7, WSB1, XPNPEP1, YIPF1, YME1L1, YRDC, ZBTB24, ZCCHC24, ZNF132, ZNF329

Down-regulated or lower (74):
ABCC3, ABHD5, ADAP2, ADCY2, ADGRB3, ADPRH, AKAP1, AKR1C1, ARID1A, ASMTL-AS1, ATF4, ATG3, ATP4A, ATP6V0A2, ATP7A, ATXN7L1, BABAM2, BAX, BMP10, BRD4, BRF1, BUB1, C6orf62, CACFD1, CACNB1,
CCDC85B, CCL5, CD320, CDK19, CDK5RAP3, CEP135, CEP83, CHD4, CHKA, CHL1, CHRNG, CIB2, CLEC4M, CSH1, CSTF1, CYP2A7, DEPDC5, DHRS12, DHRS2, DICER1, DKC1, DKK3, DNAJC4, EHMT1, ELP4,
EPHA7, EPS8L2, ERG, ESRRA, EVA1B, FAM163A, FRS2, GGA1, GH1, GULP1, HADHB, KCNJ5, KDELR2, NTRK2, PGRMC1, PRB1, PRKACA, RBM23, SLC38A6, SZRD1, TNFRSF4, TSPOAP1, WDR26, WIPI1
